Organism: Homo sapiens
Source: Enrichr library LINCS L1000 Chem Pert
Set type: genes differentially expressed after treatment with a drug or compound
Resource: https://clue.io/

Up-regulated or higher (77):
- RAB3GAP2 (RAB3 GTPase activating non-catalytic protein subunit 2)
- ZNF365 (zinc finger protein 365)
- HUNK (hormonally up-regulated Neu-associated kinase)
- NBR1 (NBR1 autophagy cargo receptor)
- MARS1 (methionyl-tRNA synthetase 1)
- PTPRA (protein tyrosine phosphatase receptor type A)
- ZZZ3 (zinc finger ZZ-type containing 3)
- C6orf62 (chromosome 6 open reading frame 62)
- ZYX (zyxin)
- ZNHIT1 (zinc finger HIT-type containing 1)
- OR7C1 (olfactory receptor family 7 subfamily C member 1)
- PPP1R7 (protein phosphatase 1 regulatory subunit 7)
- ANXA11 (annexin A11)
- APEH (acylaminoacyl-peptide hydrolase)
- ZNF93 (zinc finger protein 93)
- IPO7 (importin 7)
- ZPBP (zona pellucida binding protein)
- ADSS2 (adenylosuccinate synthase 2)
- MSX1 (msh homeobox 1)
- ZNHIT3 (zinc finger HIT-type containing 3)
- BRD3OS (BRD3 opposite strand)
- ZNF783 (zinc finger protein 783)
- PPIB (peptidylprolyl isomerase B)
- APOE (apolipoprotein E)
- ZNF839 (zinc finger protein 839)
- HNRNPH2 (heterogeneous nuclear ribonucleoprotein H2)
- MTMR7 (myotubularin related protein 7)
- MAP2K2 (mitogen-activated protein kinase kinase 2)
- MRM1 (mitochondrial rRNA methyltransferase 1)
- CCND2 (cyclin D2)
- ZNHIT2 (zinc finger HIT-type containing 2)
- KPNB1 (karyopherin subunit beta 1)
- MEIS3P1 (Meis homeobox 3 pseudogene 1)
- ANKRD12 (ankyrin repeat domain 12)
- CCND1 (cyclin D1)
- POLR1HASP (POLR1H antisense, pseudogene)
- ZNF787 (zinc finger protein 787)
- BCL7A (BAF chromatin remodeling complex subunit BCL7A)
- ZNF79 (zinc finger protein 79)
- ZNF84 (zinc finger protein 84)
- ZNRF4 (zinc and ring finger 4)
- ZSWIM8 (zinc finger SWIM-type containing 8)
- RETREG2 (reticulophagy regulator family member 2)
- DTNA (dystrobrevin alpha)
- BEST2 (bestrophin 2)
- ZSCAN12 (zinc finger and SCAN domain containing 12)
- LILRB3 (leukocyte immunoglobulin like receptor B3)
- CDK10 (cyclin dependent kinase 10)
- ZZEF1 (zinc finger ZZ-type and EF-hand domain containing 1)
- APOA1 (apolipoprotein A1)
- ECEL1 (endothelin converting enzyme like 1)
- MT1G (metallothionein 1G)
- ZNF10 (zinc finger protein 10)
- ALPG (alkaline phosphatase, germ cell)
- NCR3 (natural cytotoxicity triggering receptor 3)
- PTMA (prothymosin alpha)
- AMD1 (adenosylmethionine decarboxylase 1)
- HUS1 (HUS1 checkpoint clamp component)
- KIFBP (kinesin family binding protein)
- DUSP3 (dual specificity phosphatase 3)
- FLAD1 (flavin adenine dinucleotide synthetase 1)
- KPNA6 (karyopherin subunit alpha 6)
- ZRSR2 (zinc finger CCCH-type, RNA binding motif and serine/arginine rich 2)
- TEAD3 (TEA domain transcription factor 3)
- ACSBG1 (acyl-CoA synthetase bubblegum family member 1)
- EXT1 (exostosin glycosyltransferase 1)
- ITGB3 (integrin subunit beta 3)
- LAX1 (lymphocyte transmembrane adaptor 1)
- ZP2 (zona pellucida glycoprotein 2)
- HSPA13 (heat shock protein family A (Hsp70) member 13)
- MYL9 (myosin light chain 9)
- BCLAF1 (BCL2 associated transcription factor 1)
- IDH3G (isocitrate dehydrogenase (NAD(+)) 3 non-catalytic subunit gamma)
- CLCNKB (chloride voltage-gated channel Kb)
- ZNHIT6 (zinc finger HIT-type containing 6)
- CDC16 (cell division cycle 16)
- CHRNA4 (cholinergic receptor nicotinic alpha 4 subunit)

Down-regulated or lower (79):
H2BC8, RFX5, DBI, AUP1, COIL, APC2, PPP1CA, CPNE1, PPP1R15A, ANKRD12, AHCYL2, DLK2, BCR, ATP2B1, CREB1, EEF1D, CDC25B, EYA2, NUP62, HPCAL4, CACYBP, BHLHE40, MUC1, PIK3R4, DCAF7,
CEP97, GDPD5, ENDOU, CYTH1, CD81, SQSTM1, HSD17B12, PRPF31, BAX, AMDHD2, ADH5, ING1, HSD17B11, CA4, CR2, DGKZ, FAM53B, CIZ1, AGK, INF2, FAM174B, COMMD4, MFSD1, ADRB3, CEP83,
HDAC2, BFAR, CASKIN2, GATD3, EIF4EBP1, ZC3H7B, DENR, DDX4, TLR4, USP14, ADH7, GHR, CDC20, LMO4, NPEPL1, SGCB, DNAJC22, PSMD2, CLN3, GNAI2, CCL5, ABCA6, CAPG, BBS10, GLRX5,
HDAC6, ACTL8, CDS2, CLTA

Set: CPC013 ASC 24H-BRD-K83336168-10.0
